Organism: Homo sapiens
Source: Enrichr library LINCS L1000 Chem Pert
Set type: genes differentially expressed after treatment with a drug or compound
Resource: https://clue.io/

Up-regulated or higher (133):
- A2M (alpha-2-macroglobulin)
- AAMDC (adipogenesis associated Mth938 domain containing)
- ABAT (4-aminobutyrate aminotransferase)
- ABCG1 (ATP binding cassette subfamily G member 1)
- ADCY9 (adenylate cyclase 9)
- ADH1B (alcohol dehydrogenase 1B (class I), beta polypeptide)
- ADI1 (acireductone dioxygenase 1)
- AKR1C1 (aldo-keto reductase family 1 member C1)
- AKR1C2 (aldo-keto reductase family 1 member C2)
- AKR1C3 (aldo-keto reductase family 1 member C3)
- AKR7A2 (aldo-keto reductase family 7 member A2)
- ALDH3A2 (aldehyde dehydrogenase 3 family member A2)
- ASAH1 (N-acylsphingosine amidohydrolase 1)
- ASMTL (acetylserotonin O-methyltransferase like)
- ASS1 (argininosuccinate synthase 1)
- ATF3 (activating transcription factor 3)
- ATP2B1 (ATPase plasma membrane Ca2+ transporting 1)
- BAMBI (BMP and activin membrane bound inhibitor)
- BBLN (bublin coiled coil protein)
- BTG2 (BTG anti-proliferation factor 2)
- CACNA2D2 (calcium voltage-gated channel auxiliary subunit alpha2delta 2)
- CAMK2N1 (calcium/calmodulin dependent protein kinase II inhibitor 1)
- CASP9 (caspase 9)
- CBFA2T3 (CBFA2/RUNX1 partner transcriptional co-repressor 3)
- CCNG2 (cyclin G2)
- CD24 (CD24 molecule)
- CD36 (CD36 molecule (CD36 blood group))
- CD55 (CD55 molecule (Cromer blood group))
- CDH1 (cadherin 1)
- CDH3 (cadherin 3)
- CDKN1A (cyclin dependent kinase inhibitor 1A)
- CES1 (carboxylesterase 1)
- CIRBP (cold inducible RNA binding protein)
- CTR9 (CTR9 component of Paf1/RNA polymerase II complex)
- CUX1 (cut like homeobox 1)
- CXADR (CXADR cell adhesion molecule)
- DAG1 (dystroglycan 1)
- DDIT4 (DNA damage inducible transcript 4)
- DNAJC12 (DnaJ heat shock protein family (Hsp40) member C12)
- DSP (desmoplakin)
- DUOX2 (dual oxidase 2)
- ECI1 (enoyl-CoA delta isomerase 1)
- EFNB2 (ephrin B2)
- ENPP1 (ectonucleotide pyrophosphatase/phosphodiesterase 1)
- EPS8 (EGFR pathway substrate 8, signaling adaptor)
- ETV5 (ETS variant transcription factor 5)
- EZR (ezrin)
- FABP4 (fatty acid binding protein 4)
- FCGBP (Fc gamma binding protein)
- FOXO3 (forkhead box O3)
- FYN (FYN proto-oncogene, Src family tyrosine kinase)
- G6PD (glucose-6-phosphate dehydrogenase)
- GATA3 (GATA binding protein 3)
- GDPD5 (glycerophosphodiester phosphodiesterase domain containing 5)
- GPER1 (G protein-coupled estrogen receptor 1)
- GSTM3 (glutathione S-transferase mu 3)
- H1-2 (H1.2 linker histone, cluster member)
- H2AC6 (H2A clustered histone 6)
- H2BC12 (H2B clustered histone 12)
- H2BC12L (H2B clustered histone 12 like)
- H2BC4 (H2B clustered histone 4)
- H3C10 (H3 clustered histone 10)
- H4C8 (H4 clustered histone 8)
- HEBP1 (heme binding protein 1)
- HECA (HECA ribonucleoprotein granule regulator)
- HEG1 (heart development protein with EGF like domains 1)
- HLA-DQA1 (major histocompatibility complex, class II, DQ alpha 1)
- HOXA10 (homeobox A10)
- ID1 (inhibitor of DNA binding 1)
- IFI6 (interferon alpha inducible protein 6)
- IFT25 (intraflagellar transport 25)
- IL13RA2 (interleukin 13 receptor subunit alpha 2)
- IMPA2 (inositol monophosphatase 2)
- INSR (insulin receptor)
- ITGA6 (integrin subunit alpha 6)
- ITPRID2 (ITPR interacting domain containing 2)
- JAK1 (Janus kinase 1)
- JARID2 (jumonji and AT-rich interaction domain containing 2)
- KIF2C (kinesin family member 2C)
- KIF5C (kinesin family member 5C)
- KLHL24 (kelch like family member 24)
- LAGE3 (L antigen family member 3)
- MAN1A1 (mannosidase alpha class 1A member 1)
- MAN2A1 (mannosidase alpha class 2A member 1)
- MEF2C (myocyte enhancer factor 2C)
- METRN (meteorin, glial cell differentiation regulator)
- MKNK2 (MAPK interacting serine/threonine kinase 2)
- MYO1B (myosin IB)
- NCAM1 (neural cell adhesion molecule 1)
- NELL2 (neural EGFL like 2)
- NFATC3 (nuclear factor of activated T cells 3)
- NID1 (nidogen 1)
- NQO1 (NAD(P)H quinone dehydrogenase 1)
- NR4A2 (nuclear receptor subfamily 4 group A member 2)
- NR4A3 (nuclear receptor subfamily 4 group A member 3)
- NXN (nucleoredoxin)
- ORM1 (orosomucoid 1)
- OSR2 (odd-skipped related transciption factor 2)
- PAPSS2 (3'-phosphoadenosine 5'-phosphosulfate synthase 2)
- PDPK1 (3-phosphoinositide dependent protein kinase 1)
- PEG10 (paternally expressed 10)
- PIK3R3 (phosphoinositide-3-kinase regulatory subunit 3)
- PNKP (polynucleotide kinase 3'-phosphatase)
- PPP3CA (protein phosphatase 3 catalytic subunit alpha)
- PRAF2 (PRA1 domain family member 2)
- PRKAR2B (protein kinase cAMP-dependent type II regulatory subunit beta)
- PSIP1 (PC4 and SRSF1 interacting protein 1)
- PTP4A1 (protein tyrosine phosphatase 4A1)
- RBP1 (retinol binding protein 1)
- RCOR1 (REST corepressor 1)
- REL (REL proto-oncogene, NF-kB subunit)
- RGS2 (regulator of G protein signaling 2)
- RPS6KA1 (ribosomal protein S6 kinase A1)
- RUNX3 (RUNX family transcription factor 3)
- SCGB2A1 (secretoglobin family 2A member 1)
- SEPTIN10 (septin 10)
- SHC1 (SHC adaptor protein 1)
- SHTN1 (shootin 1)
- SIK1 (salt inducible kinase 1)
- STXBP1 (syntaxin binding protein 1)
- TCF7L2 (transcription factor 7 like 2)
- TENT5A (terminal nucleotidyltransferase 5A)
- TFF3 (trefoil factor 3)
- TFRC (transferrin receptor)
- TGFBR3 (transforming growth factor beta receptor 3)
- THBD (thrombomodulin)
- TM7SF2 (transmembrane 7 superfamily member 2)
- TOB1 (transducer of ERBB2, 1)
- TXNRD1 (thioredoxin reductase 1)
- VNN1 (vanin 1)
- WFS1 (wolframin ER transmembrane glycoprotein)
- ZFP36 (ZFP36 zinc finger CCCH-type)
- ZNF331 (zinc finger protein 331)

Down-regulated or lower (138):
ACTG2 ADGRG1 ALDH3A1 ALOX5 ANXA1 APOD AQP3 ARHGDIB AXL AZGP1 BACE2 BCAT1 C1QB CALB1 CBR3 CCDC86 CCL18 CCL19 CCL2 CCL8 CD38 CD58 CD69 CEACAM5 CEACAM6
CFLAR CNN1 COPS7A CRYZ CST1 CST7 CTSS CXCL10 CXCL11 CXCL12 CXCL14 CXCL6 CXCL8 CXCL9 DACT1 DPYSL3 EDN1 EGF EMP3 ENPP2 ERAP2 FABP7 FCGR1BP FHL2 FKBP11
FOSL1 FXYD5 GALNT7 GBP1 GBP2 GGH GREM1 GUCY1A1 GUCY1B1 HMGCS1 HMGCS2 HNRNPH3 HOXB2 ICAM1 IDO1 IFNGR2 IFRD2 IGFBP3 IGHM IGKC IGLJ3 ITGA5 JCHAIN JMJD6 KCNMB1
KRT18 LGALS3BP LRRC41 LSM5 MAPK13 MARCKS MICALL1 MLLT11 MMP9 MOK MTMR2 NAV3 NBN NEFL NFKBIA NIBAN1 NME1 NME4 NREP NRIP3 OLFML3 PIGB PIP PITX1 PLAU
PLTP POLE2 PRSS23 PSMB8 PSMB9 PTN PYCR1 RCN1 RGS3 RHOBTB3 RNASE1 S100A11 S100A2 SCD SERPINE1 SERPING1 SLC1A3 SLC35F2 SORBS3 SPRY2 STAT6 SYNJ2 TARP TGFB1I1 TGM2
TM4SF1 TMEM97 TNFAIP2 TNFAIP6 TPM1 TPM4 TSPO VCAM1 XBP1 XPO7 YTHDF1 YWHAE YWHAH

Gene list: LJP008 HA1E 24H-(+)-JQ1-10
